Organism: Homo sapiens
Source: Harmonizome dataset Tahoe Therapeutics Tahoe 100M Perturbation Atlas
Set type: drug perturbation
Association: gene-drug perturbation associations by differential expression of gene following drug perturbation
Measurement: gene expression by RNA-seq

Increased expression (100):
- ABCA1 (ATP binding cassette subfamily A member 1)
- AKAP12 (A-kinase anchoring protein 12)
- KCNMA1 (potassium calcium-activated channel subfamily M alpha 1)
- HSP90AB1 (heat shock protein 90 alpha family class B member 1)
- PTMA (prothymosin alpha)
- TRIO (trio Rho guanine nucleotide exchange factor)
- HSPA5 (heat shock protein family A (Hsp70) member 5)
- SOD2 (superoxide dismutase 2)
- CANX (calnexin)
- VIM (vimentin)
- MYH9 (myosin heavy chain 9)
- AKT3 (AKT serine/threonine kinase 3)
- GOLGA4 (golgin A4)
- PGK1 (phosphoglycerate kinase 1)
- SQSTM1 (sequestosome 1)
- NAV2 (neuron navigator 2)
- DDIT4 (DNA damage inducible transcript 4)
- P4HA1 (prolyl 4-hydroxylase subunit alpha 1)
- GBE1 (1,4-alpha-glucan branching enzyme 1)
- CALR (calreticulin)
- KLF7 (KLF transcription factor 7)
- MSN (moesin)
- HSP90B1 (heat shock protein 90 beta family member 1)
- TNIP1 (TNFAIP3 interacting protein 1)
- POTEF (POTE ankyrin domain family member F)
- APP (amyloid beta precursor protein)
- SPTBN1 (spectrin beta, non-erythrocytic 1)
- TMSB4X (thymosin beta 4 X-linked)
- SETD5 (SET domain containing 5)
- CYLD (CYLD lysine 63 deubiquitinase)
- FNDC3B (fibronectin type III domain containing 3B)
- ADAM17 (ADAM metallopeptidase domain 17)
- ATP13A3 (ATPase 13A3)
- GARS1 (glycyl-tRNA synthetase 1)
- MYOF (myoferlin)
- CD109 (CD109 molecule)
- RNMT (RNA guanine-7 methyltransferase)
- ENO1 (enolase 1)
- MATR3 (matrin 3)
- SMG1 (SMG1 nonsense mediated mRNA decay associated PI3K related kinase)
- INSIG2 (insulin induced gene 2)
- ZFP36L1 (ZFP36 like 1 zinc finger CCCH-type)
- SOX9 (SRY-box transcription factor 9)
- ZNF292 (zinc finger protein 292)
- ZEB1 (zinc finger E-box binding homeobox 1)
- HELZ (helicase with zinc finger)
- TPM3 (tropomyosin 3)
- C1D (C1D nuclear receptor corepressor)
- PCBP2 (poly(rC) binding protein 2)
- PDIA6 (protein disulfide isomerase family A member 6)
- OGA (O-GlcNAcase)
- NAP1L1 (nucleosome assembly protein 1 like 1)
- XPO1 (exportin 1)
- B2M (beta-2-microglobulin)
- PJA2 (praja ring finger ubiquitin ligase 2)
- ERO1A (endoplasmic reticulum oxidoreductase 1 alpha)
- YWHAG (tyrosine 3-monooxygenase/tryptophan 5-monooxygenase activation protein gamma)
- SPAG9 (sperm associated antigen 9)
- KMT2E (lysine methyltransferase 2E (inactive))
- MXI1 (MAX interactor 1, dimerization protein)
- ESYT2 (extended synaptotagmin 2)
- HILPDA (hypoxia inducible lipid droplet associated)
- BHLHE40 (basic helix-loop-helix family member e40)
- NPM1 (nucleophosmin 1)
- BNIP3L (BCL2 interacting protein 3 like)
- KTN1 (kinectin 1)
- UBA6 (ubiquitin like modifier activating enzyme 6)
- ERBIN (erbb2 interacting protein)
- PALM2AKAP2 (PALM2 and AKAP2 fusion)
- LUC7L3 (LUC7 like 3 pre-mRNA splicing factor)
- HNRNPU (heterogeneous nuclear ribonucleoprotein U)
- LOXL2 (lysyl oxidase like 2)
- MSI2 (musashi RNA binding protein 2)
- SERPINE1 (serpin family E member 1)
- SCD (stearoyl-CoA desaturase)
- MLLT10 (MLLT10 histone lysine methyltransferase DOT1L cofactor)
- LDHA (lactate dehydrogenase A)
- SUCO (SUN domain containing ossification factor)
- NAMPT (nicotinamide phosphoribosyltransferase)
- HMGB2 (high mobility group box 2)
- VEGFA (vascular endothelial growth factor A)
- ETS1 (ETS proto-oncogene 1, transcription factor)
- FLNB (filamin B)
- RNF24 (ring finger protein 24)
- TNKS (tankyrase)
- FXR1 (FMR1 autosomal homolog 1)
- DTNA (dystrobrevin alpha)
- PRKAG2 (protein kinase AMP-activated non-catalytic subunit gamma 2)
- ANO6 (anoctamin 6)
- DLG1 (discs large MAGUK scaffold protein 1)
- HDAC9 (histone deacetylase 9)
- AFF4 (ALF transcription elongation factor 4)
- FAM107B (family with sequence similarity 107 member B)
- EGLN1 (egl-9 family hypoxia inducible factor 1)
- ATP2C1 (ATPase secretory pathway Ca2+ transporting 1)
- EEF1A1 (eukaryotic translation elongation factor 1 alpha 1)
- YWHAZ (tyrosine 3-monooxygenase/tryptophan 5-monooxygenase activation protein zeta)
- RAI1 (retinoic acid induced 1)
- NGLY1 (N-glycanase 1)
- COPA (coat protein complex I subunit alpha)

Decreased expression (100):
- GAPDH (glyceraldehyde-3-phosphate dehydrogenase)
- MT2A (metallothionein 2A)
- IGFBP3 (insulin like growth factor binding protein 3)
- TMSB10 (thymosin beta 10)
- SPARC (secreted protein acidic and cysteine rich)
- LOX (lysyl oxidase)
- PLAT (plasminogen activator, tissue type)
- HLA-B (major histocompatibility complex, class I, B)
- ANXA2 (annexin A2)
- MAP1B (microtubule associated protein 1B)
- RSAD2 (radical S-adenosyl methionine domain containing 2)
- DCBLD2 (discoidin, CUB and LCCL domain containing 2)
- PODXL (podocalyxin like)
- NAV1 (neuron navigator 1)
- MT1X (metallothionein 1X)
- RIGI (RNA sensor RIG-I)
- CD44 (CD44 molecule (IN blood group))
- CD99 (CD99 molecule (Xg blood group))
- KCNQ5 (potassium voltage-gated channel subfamily Q member 5)
- TFPI (tissue factor pathway inhibitor)
- GLIS3 (GLIS family zinc finger 3)
- CACNA2D3 (calcium voltage-gated channel auxiliary subunit alpha2delta 3)
- HLA-C (major histocompatibility complex, class I, C)
- THBS2 (thrombospondin 2)
- CAVIN1 (caveolae associated protein 1)
- COL3A1 (collagen type III alpha 1 chain)
- SAMD9 (sterile alpha motif domain containing 9)
- IFITM1 (interferon induced transmembrane protein 1)
- IFITM3 (interferon induced transmembrane protein 3)
- COL1A2 (collagen type I alpha 2 chain)
- LMNA (lamin A/C)
- SAMD9L (sterile alpha motif domain containing 9 like)
- CALM1 (calmodulin 1)
- MARCKS (myristoylated alanine rich protein kinase C substrate)
- IFI6 (interferon alpha inducible protein 6)
- SP100 (SP100 nuclear body protein)
- MX2 (MX dynamin like GTPase 2)
- PRSS23 (serine protease 23)
- TPT1 (tumor protein, translationally-controlled 1)
- HDLBP (high density lipoprotein binding protein)
- FTL (ferritin light chain)
- IFIH1 (interferon induced with helicase C domain 1)
- CTSB (cathepsin B)
- ABL2 (ABL proto-oncogene 2, non-receptor tyrosine kinase)
- SERPINB6 (serpin family B member 6)
- MBD5 (methyl-CpG binding domain protein 5)
- S100A10 (S100 calcium binding protein A10)
- RPS15 (ribosomal protein S15)
- TIMP2 (TIMP metallopeptidase inhibitor 2)
- GNB4 (G protein subunit beta 4)
- PLXNA2 (plexin A2)
- AUTS2 (activator of transcription and developmental regulator AUTS2)
- TXNIP (thioredoxin interacting protein)
- SLC38A1 (solute carrier family 38 member 1)
- COL8A1 (collagen type VIII alpha 1 chain)
- VDAC1 (voltage dependent anion channel 1)
- RPL23 (ribosomal protein L23)
- ZBTB20 (zinc finger and BTB domain containing 20)
- LY6E (lymphocyte antigen 6 family member E)
- OAS2 (2'-5'-oligoadenylate synthetase 2)
- DDX5 (DEAD-box helicase 5)
- LAMB1 (laminin subunit beta 1)
- RRBP1 (ribosome binding protein 1)
- ADAMTS6 (ADAM metallopeptidase with thrombospondin type 1 motif 6)
- TMEM263 (transmembrane protein 263)
- OAS3 (2'-5'-oligoadenylate synthetase 3)
- HIVEP3 (HIVEP zinc finger 3)
- DKK3 (dickkopf Wnt signaling pathway inhibitor 3)
- POLR2A (RNA polymerase II subunit A)
- CALM2 (calmodulin 2)
- VCL (vinculin)
- DGKG (diacylglycerol kinase gamma)
- CDK12 (cyclin dependent kinase 12)
- ABI3BP (ABI family member 3 binding protein)
- FUS (FUS DNA/RNA binding protein)
- PPIB (peptidylprolyl isomerase B)
- TUBB4B (tubulin beta 4B class IVb)
- HS3ST3A1 (heparan sulfate-glucosamine 3-sulfotransferase 3A1)
- EXT1 (exostosin glycosyltransferase 1)
- EGR1 (early growth response 1)
- CAPN2 (calpain 2)
- ARL4C (ARF like GTPase 4C)
- RASAL2 (RAS protein activator like 2)
- RPL35A (ribosomal protein L35a)
- GANAB (glucosidase II alpha subunit)
- COL5A1 (collagen type V alpha 1 chain)
- ZC3HAV1 (zinc finger CCCH-type containing, antiviral 1)
- MAP1LC3B (microtubule associated protein 1 light chain 3 beta)
- TLE4 (TLE family member 4, transcriptional corepressor)
- HELZ2 (helicase with zinc finger 2)
- ID1 (inhibitor of DNA binding 1)
- ISG15 (ISG15 ubiquitin like modifier)
- IFI16 (interferon gamma inducible protein 16)
- ARPC2 (actin related protein 2/3 complex subunit 2)
- RTN4 (reticulon 4)
- THY1 (Thy-1 cell surface antigen)
- NPR2 (natriuretic peptide receptor 2)
- CYTH3 (cytohesin 3)
- KIAA1549L (KIAA1549 like)
- CPEB4 (cytoplasmic polyadenylation element binding protein 4)

Gene set: Plicamycin_A-172
Plicamycin perturbation in A-172 cell line (Tahoe Therapeutics)
